Rimonabant (Hydrochloride)_SW 1271
Homo sapiens, Harmonizome dataset Tahoe Therapeutics Tahoe 100M Perturbation Atlas

Rimonabant (Hydrochloride) perturbation in SW 1271 cell line (Tahoe Therapeutics)

Set type: drug perturbation
Association: gene-drug perturbation associations by differential expression of gene following drug perturbation
Measurement: gene expression by RNA-seq

Increased expression (100):
- TOP2A (DNA topoisomerase II alpha)
- CENPF (centromere protein F)
- SREK1 (splicing regulatory glutamic acid and lysine rich protein 1)
- WAC (WW domain containing adaptor with coiled-coil)
- TPX2 (TPX2 microtubule nucleation factor)
- ECT2 (epithelial cell transforming 2)
- YAP1 (Yes1 associated transcriptional regulator)
- NAV2 (neuron navigator 2)
- PTMA (prothymosin alpha)
- SETD5 (SET domain containing 5)
- HNRNPU (heterogeneous nuclear ribonucleoprotein U)
- RBM39 (RNA binding motif protein 39)
- SMC4 (structural maintenance of chromosomes 4)
- PUM2 (pumilio RNA binding family member 2)
- KMT2E (lysine methyltransferase 2E (inactive))
- ERO1A (endoplasmic reticulum oxidoreductase 1 alpha)
- SDC4 (syndecan 4)
- ZNF292 (zinc finger protein 292)
- NAP1L1 (nucleosome assembly protein 1 like 1)
- SLC2A3 (solute carrier family 2 member 3)
- FXR1 (FMR1 autosomal homolog 1)
- SPAG9 (sperm associated antigen 9)
- TRIO (trio Rho guanine nucleotide exchange factor)
- DERA (deoxyribose-phosphate aldolase)
- NUP58 (nucleoporin 58)
- ITCH (itchy E3 ubiquitin protein ligase)
- TRA2A (transformer 2 alpha homolog)
- HNRNPA1 (heterogeneous nuclear ribonucleoprotein A1)
- MIS18BP1 (MIS18 binding protein 1)
- TBC1D5 (TBC1 domain family member 5)
- DIAPH3 (diaphanous related formin 3)
- ATP13A3 (ATPase 13A3)
- CKAP5 (cytoskeleton associated protein 5)
- MYH9 (myosin heavy chain 9)
- DEK (DEK proto-oncogene)
- NCAPD2 (non-SMC condensin I complex subunit D2)
- YBX3 (Y-box binding protein 3)
- PRR11 (proline rich 11)
- LRRFIP2 (LRR binding FLII interacting protein 2)
- HMGB2 (high mobility group box 2)
- PBX3 (PBX homeobox 3)
- RDX (radixin)
- INSIG1 (insulin induced gene 1)
- MKI67 (marker of proliferation Ki-67)
- KIF5B (kinesin family member 5B)
- HMMR (hyaluronan mediated motility receptor)
- RNF145 (ring finger protein 145)
- NCKAP1 (NCK associated protein 1)
- MAP3K2 (mitogen-activated protein kinase kinase kinase 2)
- TFG (trafficking from ER to golgi regulator)
- KIAA1328 (KIAA1328)
- OGA (O-GlcNAcase)
- SGO2 (shugoshin 2)
- UGCG (UDP-glucose ceramide glucosyltransferase)
- TENT2 (terminal nucleotidyltransferase 2)
- CKAP2 (cytoskeleton associated protein 2)
- UBA6 (ubiquitin like modifier activating enzyme 6)
- APOLD1 (apolipoprotein L domain containing 1)
- HJURP (Holliday junction recognition protein)
- HP1BP3 (heterochromatin protein 1 binding protein 3)
- PRC1 (protein regulator of cytokinesis 1)
- AXL (AXL receptor tyrosine kinase)
- ACTR2 (actin related protein 2)
- RAD21 (RAD21 cohesin complex component)
- GSK3B (glycogen synthase kinase 3 beta)
- CHD1 (chromodomain helicase DNA binding protein 1)
- NUP153 (nucleoporin 153)
- MORF4L1 (mortality factor 4 like 1)
- SRP54 (signal recognition particle 54)
- HILPDA (hypoxia inducible lipid droplet associated)
- ANLN (anillin, actin binding protein)
- COG5 (component of oligomeric golgi complex 5)
- SNX14 (sorting nexin 14)
- TSC22D2 (TSC22 domain family member 2)
- TRPC4AP (transient receptor potential cation channel subfamily C member 4 associated protein)
- ATP1B3 (ATPase Na+/K+ transporting subunit beta 3)
- HSP90AA1 (heat shock protein 90 alpha family class A member 1)
- DHX15 (DEAH-box helicase 15)
- TPM3 (tropomyosin 3)
- HELZ (helicase with zinc finger)
- ITPR2 (inositol 1,4,5-trisphosphate receptor type 2)
- KIF4A (kinesin family member 4A)
- CDK7 (cyclin dependent kinase 7)
- CSNK1A1 (casein kinase 1 alpha 1)
- AURKA (aurora kinase A)
- ANP32B (acidic nuclear phosphoprotein 32 family member B)
- NFAT5 (nuclear factor of activated T cells 5)
- ACTG1 (actin gamma 1)
- SEC23A (SEC23 homolog A, COPII component)
- CANX (calnexin)
- SET (SET nuclear proto-oncogene)
- OLA1 (Obg like ATPase 1)
- LCORL (ligand dependent nuclear receptor corepressor like)
- PPP6R3 (protein phosphatase 6 regulatory subunit 3)
- NAMPT (nicotinamide phosphoribosyltransferase)
- BIRC6 (baculoviral IAP repeat containing 6)
- TXNRD1 (thioredoxin reductase 1)
- NPTN (neuroplastin)
- MAPKAP1 (MAPK associated protein 1)
- KIF23 (kinesin family member 23)

Decreased expression (100):
- GAPDH (glyceraldehyde-3-phosphate dehydrogenase)
- TMSB10 (thymosin beta 10)
- ZC3HAV1 (zinc finger CCCH-type containing, antiviral 1)
- HMGA2 (high mobility group AT-hook 2)
- PLOD2 (procollagen-lysine,2-oxoglutarate 5-dioxygenase 2)
- SERPINE2 (serpin family E member 2)
- ZBTB20 (zinc finger and BTB domain containing 20)
- TPT1 (tumor protein, translationally-controlled 1)
- PNRC1 (proline rich nuclear receptor coactivator 1)
- PHLDB2 (pleckstrin homology like domain family B member 2)
- UBC (ubiquitin C)
- OSMR (oncostatin M receptor)
- EFNA5 (ephrin A5)
- ZSWIM6 (zinc finger SWIM-type containing 6)
- CD55 (CD55 molecule (Cromer blood group))
- RIGI (RNA sensor RIG-I)
- PRR16 (proline rich 16)
- ANGPTL4 (angiopoietin like 4)
- DST (dystonin)
- LOC112694756 (uncharaterized LOC112694756)
- EGR1 (early growth response 1)
- GOLGB1 (golgin B1)
- SVIL (supervillin)
- SLC38A2 (solute carrier family 38 member 2)
- SQSTM1 (sequestosome 1)
- ATXN1 (ataxin 1)
- ARHGEF28 (Rho guanine nucleotide exchange factor 28)
- PCED1B (PC-esterase domain containing 1B)
- TIMP1 (TIMP metallopeptidase inhibitor 1)
- PKM (pyruvate kinase M1/2)
- DLGAP4 (DLG associated protein 4)
- S100A10 (S100 calcium binding protein A10)
- LRRC49 (leucine rich repeat containing 49)
- HSPA5 (heat shock protein family A (Hsp70) member 5)
- PMEPA1 (prostate transmembrane protein, androgen induced 1)
- TANC2 (tetratricopeptide repeat, ankyrin repeat and coiled-coil containing 2)
- PRG2 (proteoglycan 2, pro eosinophil major basic protein)
- COL5A1 (collagen type V alpha 1 chain)
- ITGA2 (integrin subunit alpha 2)
- TIMP2 (TIMP metallopeptidase inhibitor 2)
- PCCA (propionyl-CoA carboxylase subunit alpha)
- JUN (Jun proto-oncogene, AP-1 transcription factor subunit)
- ANKHD1 (ankyrin repeat and KH domain containing 1)
- NPAS2 (neuronal PAS domain protein 2)
- ATG10 (autophagy related 10)
- AHNAK2 (AHNAK nucleoprotein 2)
- RPS27A (ribosomal protein S27a)
- SH3KBP1 (SH3 domain containing kinase binding protein 1)
- DDX17 (DEAD-box helicase 17)
- AKAP12 (A-kinase anchoring protein 12)
- SLC25A37 (solute carrier family 25 member 37)
- RPLP1 (ribosomal protein lateral stalk subunit P1)
- BTG1 (BTG anti-proliferation factor 1)
- IMMP2L (inner mitochondrial membrane peptidase subunit 2)
- AOPEP (aminopeptidase O (putative))
- MACF1 (microtubule actin crosslinking factor 1)
- FTH1 (ferritin heavy chain 1)
- HDAC9 (histone deacetylase 9)
- NT5E (5'-nucleotidase ecto)
- ATG7 (autophagy related 7)
- HLA-A (major histocompatibility complex, class I, A)
- IGFBP3 (insulin like growth factor binding protein 3)
- LIMS1 (LIM zinc finger domain containing 1)
- GCC2 (GRIP and coiled-coil domain containing 2)
- UMAD1 (UBAP1-MVB12-associated (UMA) domain containing 1)
- HERC4 (HECT and RLD domain containing E3 ubiquitin protein ligase 4)
- DDX5 (DEAD-box helicase 5)
- PODXL (podocalyxin like)
- TM4SF1 (transmembrane 4 L six family member 1)
- HLA-B (major histocompatibility complex, class I, B)
- GOLGA3 (golgin A3)
- SCD (stearoyl-CoA desaturase)
- XRN1 (5'-3' exoribonuclease 1)
- KCNMA1 (potassium calcium-activated channel subfamily M alpha 1)
- VPS53 (VPS53 subunit of GARP complex)
- INTS6 (integrator complex subunit 6)
- ARPC2 (actin related protein 2/3 complex subunit 2)
- ZC3H12B (zinc finger CCCH-type containing 12B)
- PAG1 (phosphoprotein membrane anchor with glycosphingolipid microdomains 1)
- TAF15 (TATA-box binding protein associated factor 15)
- METTL16 (methyltransferase 16, RNA N6-adenosine)
- SEMA4B (semaphorin 4B)
- MIDN (midnolin)
- CEMIP2 (cell migration inducing hyaluronidase 2)
- GALNT10 (polypeptide N-acetylgalactosaminyltransferase 10)
- DYNC1H1 (dynein cytoplasmic 1 heavy chain 1)
- FER (FER tyrosine kinase)
- FTL (ferritin light chain)
- FLNB (filamin B)
- RPL27A (ribosomal protein L27a)
- HLA-E (major histocompatibility complex, class I, E)
- RAI14 (retinoic acid induced 14)
- ODF2L (outer dense fiber of sperm tails 2 like)
- RPS29 (ribosomal protein S29)
- THBS1 (thrombospondin 1)
- ZNF407 (zinc finger protein 407)
- SAMD4A (sterile alpha motif domain containing 4A)
- FN1 (fibronectin 1)
- PTPRK (protein tyrosine phosphatase receptor type K)
- CAPN2 (calpain 2)
